Organism: Rattus norvegicus
Source: Enrichr library DrugMatrix
Set type: genes differentially expressed in rat or human cells and tissues after a compound
Resource: https://ntp.niehs.nih.gov/drugmatrix/

Up-regulated or higher (347):
Vdac3, Gmppa, Rpl10a, Os9, Fgf9, Gstt3, Sult1a1, Anp32a, Fmo5, Nqo1, Rps11, Gpnmb, Serpina10, Mtarc2, Bsg, Cycs, Snrpb, Dhrs1, Tmem214, Tyrobp, Ugdh, Fkbp11, Nupr1, Mvk, Hmox1,
Fcgrt, Hmgn3, Eif4e2, Cops9, Stat3, Cox5a, Urah, Atp5f1d, Vdac2, Tgfbr1, Cyp2c6, Canx, Ensa, Nsun2, Vim, Ces1c, Kdelr2, Atp6v1c1, Sertad1, Tbca, Tnfrsf12a, Tpt1, Txn1, Rps8, Rab5if,
Psma5, Rexo2, Prelid1, Sod1, Azgp1, Mbl1, Slpi, Exosc4, Lss, S100a4, RGD1561181, Rps19, Usp5, Acadvl, Ap2m1, Lsr, Lamtor1, Rpl32, Ilk, Chkb, Samm50, Psme1, C1qc, Slc34a2, Itpa,
Rab17, Slc22a18, Pigr, Asgr1, Golga7, Tmem256, Jtb, Cd63, Eif5, Stradb, Atp1b1, Pla1a, Stbd1, Psmc2, Ttn, Ran, C13h1orf115, Rps17, Adi1, Psmd3, Cavin3, Tmem150a, Enc1, Adamtsl4, Rack1,
Abcb6, Anapc2, Pck1, Scarb1, C1qa, Dpp4, Cdv3l1, Dusp11, Lyz2, Igfbp2, Rps6, Mrpl17, Hcfc1r1, Tmem50a, Mif, Comtd1, Rpl39, Tmed2, Osgin1, Pnp, Diaph1, Rbbp7, Akr1a1, As3mt, Emc10,
Snx3, Nme2, Ugt2b15, Tm4sf4, Itih3, Eif2s1, Emc3, Psmb3, Eef2, Cdh1, Cp, Col4a1, Minpp1, Tmem205, LOC100125365, RGD1564906, Rpl10, Tmem223, Pdia5, Cnn3, Tprg1l, Rpl12, Erlin1, Prdx1, Col18a1,
Osbpl9, Hspa5, Herpud1, Cope, Sod2, Cyb5a, Ndufa5, Rps20, Cltc, Tgoln2, Serp1, Tubb4b, Hmgn1, Apoe, Dohh, Cpn1, Dnajc3, Selenow, Nomo1, Gda, Gstp1, Pef1, Rnf10, Csrp1, Ggh,
Pdlim1, Vps29, Apoa2, Rab11a, UGT1A6, Fkbp1a, Tagln2, Sec11a, Arap1, Plpp2, Pold4, Tcp1, Stap2, Mmp15, Hspa8, Nek6, Npc2, Comt, Il1rap, Acta2, Mfsd2a, Hmgcs1, Serping1, Pum3, Cand1,
Phlda3, Pemt, Nr2f6, Gchfr, P4hb, Pon1, Serpina3n, Clu, Irak1, Bola1, Rnf139, Acadl, Arpin, C4bpa, Rps15, Slc22a7, Pdia4, Gars1, Pcbp1, Trir, Mgmt, Apoa1, Akt2, Slc22a1, Ubl3,
Bri3, Hrg, Cxcl1, Rpsa, Ctsl, Cops4, Selenbp1, Cstb, Rps3a, Msmo1, Gclm, Rps5, Vtn, Haao, Upb1, Lcat, Ubqln1, Nit2, Cyp51, Psmc4, Wsb2, Ninj1, Pgam1, Tst, Rhoc,
Tmem41a, Pitpnb, Pmvk, Psmd4, Ephx1, Gstm1, Gsta3, Vps25, Timm13, Rpl29, Hmgcr, Psme2, Cyp2c22, Zdhhc16, Psmc1, Cnp, Spp2, Cr1l, Ppp2ca, Eif4a1, Rps10, Abcc2, Pbld1, Mvd, Atp5f1a, Hsd17b6,
Pnpla2, Cisd3, Nherf1, Lurap1l, Insyn1, Nipsnap1, Txndc15, Lrp11, Psma4, Cxadr, Mgat1, Rbis, Orm1, C5h1orf210, Cyp1a1, Sptbn1, Abcb11, Shfl, Wbp2, Myh9, Psmd2, Akr7a3, Eif4ebp1, Ftcd, Cbs,
Lsm5, Cldn3, Slc3a2, Hspb8, Acy1, Odc1, Cfl1, Calm2, A2m, Tmem134, Tarbp2, Ywhah, Fgb, Atp5mc1, Use1, Gsap, Ppp2cb, S100a16, C4bpb, Sub1, Glyatl2, Psmb7, Isyna1, Hspbp1, Akt1,
Parp16, Pgls, Nr0b2, Tmem176a, Prxl2b, Tjp2, Hprt1, Ctsf, Tmed9, Cyp4f6, Ndufb7, Plin3, Sult1e1, Serpina11, Klf6, Fth1, Atp5mc2, Pgrmc1, Tsku, Lcn2, Ppm1b

Down-regulated or lower (253):
Cdc50a, Prodh2, Ammecr1l, Atp6v0b, Acaa1b, Baat, Xylb, Nr1h4, Slc10a1, Vamp4, Fads1, Serpina3c, Ugp2, Alb, Rnls, Atp5mc3, Mrpl15, Nlgn2, Mcee, Banf1, Adora3, Rrp7a, Sar1b, Echdc2, Sdhd,
Akr1c14, Ei24, Agl, Ca3, Mrpl43, Plbd1, Palmd, Dapk1, Polg2, Aox1, Selenop, Vps51, Eif4g2, Ltap1, Rbm8a, Decr1, Tmem126a, Txnip, Bpnt1, Nrep, Acadm, Acsl4, Ehhadh, Echs1, Cyp2a2,
Abcc6, Pklr, Sult2a1, HSD3B, Icam1, Acox1, Mrps16, Plpp3, Trap1, Stt3b, Cyp2e1, Cmbl, Cyp3a18, Serpind1, Pyroxd2, Kynu, Fetub, Serf2, Aldh3a2, Nudt7, Cisd1, LOC302085, Ddc, Adh1c, Plg,
G6pc1, Grhpr, Apoa5, Pgap6, Abat, Rida, Slco2b1, Stac3, Eif2s2, Fmo3, Slc19a2, Dpys, Igfbp3, Kmo, Aldh6a1, Ldha, Cxcl12, Otc, Cdc42, Fbxw5, Csad, Lrp1, Psmb10, Fbxo9, Fads2,
Macrod1, Swi5, Ppa1, Popdc2, Shmt2, Lipc, Hmga2, Kcna2, Pfdn5, Ibsp, Ndufb5, Sert1, Rbp1, Rhot1, Serpini2, Ppp1r3c, Slco1a1, Mag, Gnmt, Bet1, Ddx6, Cpeb4, Map2k5, Lman1, LOC120101643,
Fmo1, Papss2, Eef1b2, Dgat2, Pgrmc2, Gk, Mrps33, Lactb2, Mrps24, Fabp1, Fabp7, Crot, Acsl1, Rpp14, Cyp7a1, Cdo1, Cyp2c11, Mgst1, Rcbtb2, Dhrs3, Tln2, Gucy1b2, Mtarc1, Ccdc126, Aadac,
Cd302, Ethe1, Nt5e, Katnbl1, Mrps5, Gspt1, Usp38, Clpx, Mpc1, Dhtkd1, Larp4b, Inhbe, Dus1l, Fahd1, Cd14, Pecr, Cyp3a23-3a1, Naxd, Ldhal1, Hsd17b2, Hadh, Glul, Isca2, Cyp1a2, Mgat3,
Slc25a25, Bckdhb, Uox, Sds, Mtch2, F10, St3gal6, Tmem14c, Hibadh, Slc37a4, Perp, Cpb2, Psmg1, Hadhb, Dio1, G0s2, Atp5pb, Retsat, RT1-Da, RGD1565157, Cul3, Adhfe1, Nit1, Marchf6, Ndufb11,
Pttg1ip, Hp, Cd74, Cxxc5, Acox2, Hal, Dpyd, Gc, Copb2, Hao2, Acaa2, RGD1565889, Asic3, Napa, Insig2, Rarres2, Glod5, Fahd2a, Rnase4, Pah, Slc25a30, Oaf, Serpina3m, Sc5d, Bkgd,
Agxt2, Tsc22d1, Gamt, Lypla1, Gbe1, Slc27a2, Rpl23, Pabir1, Abi1, Vkorc1, Cpt1a, C9, Nptxr, C18h18orf32, Amfr, Crem, Avpr1a, Pts, Ghdc, Tmed7, Ang, Lhpp, Adtrp, Etfb, Tmbim6,
Hacl1, Tuba1b, Mrfap1

Set: 44'-Methylenedianiline-81 mg/kg in Corn Oil-Rat-Liver-1d
